Organism: Homo sapiens
Source: CM4AI KOLF21J CRISPRi Gene Perturbation Atlas, Harmonizome

Up-regulated genes (220):
ABCD2, ABCG5, ACE2, ACKR1, ACR, ACVRL1, ADAM29, AKAP14, AMER1, ANGPTL7, ANKRD40CL, ANKS4B, APOBEC3H, AQP6, ATOH1, AXDND1, B4GALNT2, BCKDK, BCL2A1, BIRC7, BLOC1S2, BLTP3B, BSND, C11orf87, C11orf91,
C1orf105, C9, CABP4, CAPN14, CCDC154, CERKL, CHRNA1, CLEC4G, COBL, COX18, CPA1, CREBRF, CRK, CRX, CRYGN, CST1, CSTL1, CXCL13, CYP26B1, CYP4A22, CYP4B1, CYTH3, DCT, DEFB124, DENND3,
DQX1, EIF2D, EIF3C, ELAPOR1, EN1, ENTHD1, EPCIP, EREG, ERICH6B, FBXO39, FETUB, FGF21, FNDC8, FOXA2, GABRG1, GBP6, GCM1, GGN, GIMAP4, GNLY, GOLGA7B, GOLGA8T, GSTT2, GUF1, HAPLN2,
HAS3, HEATR9, HERC2, HGF, HHIPL2, HKDC1, HLA-DPA1, HSD17B1, IFT20, IKZF5, IL10RA, IL40, IL9R, IMPA1, IRX4, IZUMO4, KCNA7, KCNE1, KCNE4, KCNF1, KCNH4, KCNRG, KIFC2, KLHL1, KLK3,
KNG1, KRT86, LIN7B, LRRC15, LRRC55, LRRN4CL, LY6K, LY6L, LYNX1, MAEL, MANSC1, MCM3, MEIG1, MEP1A, MEPE, MGAM, MON2, MRC1, MS4A13, MUC21, MYF6, MYL7, MYO7B, MZB1, NFE2,
NLRP3, NMS, NMUR1, NOTUM, NPIPA9, NPM2, NTN5, NTSR2, NUPR1, OC90, OOSP4A, OR11G2, OR2J1, OR2J3, OR3A3, OR52P1, ORC5, OSTN, OTOS, PASD1, PCDH12, PCDHGA11, PGAM4, PI4KB, PLA2G2C,
PLIN3, PNMA1, POLR2A, POU3F1, PRB4, PROK2, PROP1, PTGER4, PTGS2, PTK6, PTPN22, PTPN7, PWWP3A, R3HDML, RBBP8NL, RESF1, RNF113B, RNF224, SCGB3A1, SCRT2, SDCCAG8, SEMA3F, SHFL, SHISA8, SIRPG,
SIX3, SLC6A7, SLC7A13, SLCO4A1, SMAD9, SMIM24, SOCS5, SOHLH1, SPAM1, SPATA45, SPDYC, SPINK14, SPMAP2, SPPL3, STAB1, STEAP3, SVBP, TACSTD2, TAS2R42, TBC1D26, TBK1, TEX52, TF, TGM3, TLR7,
TLX3, TMEM132D, TMEM204, TMEM270, TMEM278, TMIGD3, TNFRSF18, TSKS, TTC3, TTC36, TXNDC8, UGT1A1, VTCN1, WASHC4, WDCP, WFDC6, WWC2, XKR3, ZEB2, ZZEF1

Silenced gene: GMCL1
